Gene set: A-CA-04-2009(H1N1)_12Hour_None_GSE37571
Species: Homo sapiens
Database: Harmonizome dataset GEO Signatures of Differentially Expressed Genes for Viral Infections
Study: GSE37571
Link: http://www.ncbi.nlm.nih.gov/geo/query/acc.cgi?acc=GSE37571
Set type: virus perturbation
Association: gene-virus associations by differential expression of gene following viral infection
Measurement: gene expression by microarray

Increased expression (300):
RTP4, TRANK1, SCML1, CXCL10, CXCL11, TRAF3IP2, DUOXA1, USP41P, ALDH8A1, NREP, ATP6V1G2, CTBS, SAMHD1, ZNF24, ACSM2A, MZB1, IFIT2, SECTM1, CAPZA3, SAMD9, SP140L, TRIM22, IFIT5, GBP3, PPM1K,
FUNDC2, CDH16, BLZF1, CH25H, CCL5, USP18, OSTC, IFIH1, PSME2, USP30-AS1, ACTA1, IFI27, EID1, SERINC4, FGF22, CALCOCO2, CAMK2D, TRIL, CCL8, ATXN7, RSAD2, FGF18, ERAP1, LIMS3-LOC440895, GBP1,
SNX32, RGS4, C1orf53, CARMN, TRA2A, WASHC3, HERC6, UBE2W, FAM120AOS, POTEC, CFAP68, PTPRZ1, IFNB1, PCGF5, APOBEC3G, PPIC, CTSS, RBM43, BTC, HERC5, TRIM38, OASL, LAMP3, GBP2, BTN3A3,
HAVCR2, MXD1, XIST, GOLGA6L6, PMAIP1, IFI16, FAP, TFPI2, THAP2, TTC39B, AIM2, CFLAR, CARD16, HES1, NUP153, HCG4, APOC1, BUB3, HLA-J, AMPD1, PPM1E, CRTAM, MCUB, ARPC4-TTLL3, KRT35,
CSAG1, SLFN5, GTPBP1, TLR3, TCEAL1, LNPEP, ZBTB33, ID2, HELB, ARL14, SP110, ZBP1, HLA-DOA, HESX1, IL4, ABRACL, DDR2, RBM26-AS1, DDX60L, MT2A, XAF1, DPY19L2P3, CD58, TAGAP, FAM3C,
MYO1G, HPR, SMARCA5, SLIRP-OT1, ZEB2, SLC17A2, LMO2, ACYP2, CAPZB, PIP5K1A, ASH1L-AS1, JAK2, ZC3HAV1, RPS2, NUP160, IL6ST, CDC42EP5, C22orf39, HLA-DRB5, NOD2, ITGBL1, SAMD9L, CYCS, NMI, MGARP,
LOC100129884, CD55, INSL4, NBN, RFPL1, SFTA1P, CUL5, RAB10, GBP7, UBE2D3, RASGRP3, INTS6, FOXD4, GIMAP2, YWHAE, OBI1, DAPP1, EPSTI1, COPZ2, MYL12A, TOMM5, SRSF7, SYNPO2, PNPT1, CARINH,
DTX3L, PAPLN, LOC153546, MPIG6B, TP53TG5, SEM1, S100A14, MAP2K6, LIPA, DDX52, DRAM1, LOC100505592, ADAR, IFI44, PDZD2, IFI27L1, JPX, TIPE3, C1R, OVOL1, MGC16275, SUB1, RBM11, EPHX4, CXCL9,
PABPC4L, TBC1D8, RASGEF1B, TMEM38B, CHD8, CD68, ZNF546, KCNE4, RPL12, BCL10, FLRT3, RIPK2, HSH2D, MCTS1, SLC22A8, GPR26, CCIN, NR4A3, OR52K3P, KRTCAP3, BCL2L14, IRF4, RBMS2, GOLM1, CXorf38,
BOLA3, EDNRB, FYB1, PPP1R18, LOC100996579, TMEM140, SKA2, POLE4, HLA-F, SDHD, EMX2OS, BCAR4, APOL5, HOXA9, SOCS1, HOXA7, PTP4A1, HCLS1, LGALS9C, HSPB9, PPP1R1C, INHBB, TNS1, PCF11, TRIM69,
LYSMD2, TPTE2P3, MXRA5, OAS1, C4BPB, CHRAC1, SAA2, XRN1, N4BP1, ALDH3B2, OLFM1, CALHM5, LAP3, ACE2, ITGB3BP, OPTN, LOC100129312, MT1E, CDKL2, CBFB, ENDOD1, HTR4, UQCC5, MGC10814, WWC2-AS2,
MYOZ3, MAGOHB, PNPLA4, AK2, PLSCR1, SPMAP1, ST7-AS1, CBR3, LOC644656, BTF3, APOL3, CRYBB2, NCF2, TNFAIP6, GPR150, GTF2IRD2, NDUFB6, APH1A, SP140, SPTSSA, IL11, SUSD3, RBM18, TRNAU1AP, ZCCHC2

Decreased expression (300):
PLEKHH2, C6orf89, CTDSPL, IGFBP3, TSPAN2, SPOCK2, HMGB2, SMYD4, RBMS1, FBXO9, MPHOSPH8, LPP, INSIG2, DENND5B, DNAJC16, CCND2, ZFYVE9, XYLB, TRIM9, LOC257396, ZDHHC7, CHST3, IRAK3, GOLGA5, ABCA1,
PARP1, GUSBP11, NCAPG, ZNF266, SEC63, PATZ1, TOLLIP, ZNF362, DTYMK, DONSON, ZNF512B, IFT80, PHTF2, RNF144B, SLC38A1, NUP107, TGOLN2, SEPHS1, GGNBP2, MEX3B, PRPF38A, ZNF764, TGFBI, NDUFA10, SERBP1,
KCMF1, FANCD2, PSMC6, MFF, OR2M2, UGP2, VIM, DDX6, ANKRD23, ELP1, TMTC3, SUGP2, ARMC9, ZNF445, GLB1, PPFIBP2, SLC2A11, RNF8, CDC7, SLC25A42, PRIM1, USP13, UQCRFS1, NAT10, SLC2A1,
IDH3B, HS6ST1, COG1, SLC22A5, MAPK1IP1L, TBC1D13, ZNF81, MTR, CLASP2, DGKD, KIRREL1, WDR72, C1orf226, AGTPBP1, NSD3, AK4, GUCY1B1, SORBS1, WIPF2, NAA40, EMC8, NDC80, SNX8, LRRN1, SUPT4H1,
BICD2, DLGAP4, BTBD1, ADAM22, EIF3A, LCLAT1, IMMT, ZMIZ1, STC1, ARL15, INVS, GRHL1, NISCH, ASPM, ITM2C, PCMTD1, LRRC28, EIF4E, LINC01963, GTF3C6, NCEH1, CBLN2, PRKD3, LYSMD1, HSPA8,
DEPP1, KDM3A, EFHC1, RXRG, ATL2, CAMK2G, IQCH-AS1, SLC25A13, FBXO33, RNF150, KNL1, RPS26, RAD54B, SIK2, DNMT3B, HNRNPUL2, RAB40B, NDE1, TUBGCP3, TTC7B, BECN1, FAM217B, OTUD3, GEMIN4, STRAP,
C1QTNF3, MDFIC, STXBP1, CNOT6, MTSS1, MKI67, E2F1, EEIG1, NUP50, CTNND1, NSD2, CXCR5, UBE3C, AP1S3, SETD3, GNAQ, KIF21A, GAB1, NFIB, SEMA5B, SPDL1, KIAA1549L, ATP6V1C1, SLC39A14, LETM2,
OCRL, ELAPOR1, OSBPL3, SLC6A2, ZNF143, HNRNPA2B1, MTMR10, ARHGEF18, CHD7, LOC728705, SERINC5, ORC5, SF3A1, RBM26, MACC1, SMYD3, CUL4A, CCDC127, KLHL25, C2CD2L, FAM95B1, CYP2R1, LAD1, PSMC1, ZHX3,
EIF4H, TMEM108, NAA50, ANP32D, TTI1, METTL6, PFKFB1, LOC100506469, ANKMY1, EFNA3, RASAL2, CHMP3, AJUBA, ISCA2, AP1M1, SENP2, SOHLH1, E2F4, SNPH, PSMD3, ANKLE2, TSEN54, TFCP2L1, SERTAD2, DYNC1I1,
RAD21, LRRC58, CCP110, CRTAP, CHML, ARVP6125, BLTP1, SLCO3A1, ZNF747, KIF1B, EPB41L4B, KIF4A, CNTNAP4, PTEN, MBNL2, HOOK3, TRMT61A, NCK1, KDM6A, FAM168A, ARHGAP23, PDE7A, NAP1L4, SYNCRIP, HELLS,
TRIM62, PMEPA1, GLS, PHLDB1, POP7, CAST, SCD5, FANCI, ANK3, ARHGAP1, ZZZ3, GTF2H2B, DDHD2, VTI1A, NIPAL3, FAM234A, CENPF, ABAT, TBCE, GUCA2A, ABHD2, PREPL, GMNN, ITPRIPL1, SOCS7,
SEC23IP, DOLPP1, CLDN12, FGFR1, MYH10, ZNF214, TOP3A, SAXO6, CBX7, KATNAL1, UGGT2, HPF1, PLAG1, SALL2, DNER, NYNRIN, EPB41, CARNMT1, POLR1E, CD1C, PRC1, MERTK, CAPN2, CEMP1, DCBLD1
